Organism: Homo sapiens
Source: Harmonizome dataset Carcinogenome Chemical Perturbation Carcinogenicity Signatures
Set type: small molecule perturbation
Association: gene-small molecule perturbation associations by differential expression of gene following small molecule perturbation
Measurement: gene expression by L1000 assay

Increased expression (22):
UBQLN2, ABHD6, KLHL9, RELB, TBX2, HBB, ACAA1, HBA1, DDX10, TSKU, DNASE1L3, YTHDF1, TMEM242, AKR1D1, GSTZ1, PPIF, ENTPD7, VILL, SMPDL3A, ATMIN, ZNF222, KMO

Decreased expression (16):
- TRAPPC3 (trafficking protein particle complex subunit 3)
- TSPAN4 (tetraspanin 4)
- XPNPEP1 (X-prolyl aminopeptidase 1)
- ALDH7A1 (aldehyde dehydrogenase 7 family member A1)
- BASP1 (brain abundant membrane attached signal protein 1)
- MEAF6 (MYST/Esa1 associated factor 6)
- MAPKAPK3 (MAPK activated protein kinase 3)
- NGRN (neugrin, neurite outgrowth associated)
- ZMYM4 (zinc finger MYM-type containing 4)
- ANKRD10 (ankyrin repeat domain 10)
- POLR2L (RNA polymerase II, I and III subunit L)
- IGFBP7 (insulin like growth factor binding protein 7)
- AGO1 (argonaute RISC component 1)
- NPDC1 (neural proliferation, differentiation and control 1)
- GNL2 (G protein nucleolar 2)
- PIP5K1A (phosphatidylinositol-4-phosphate 5-kinase type 1 alpha)

Gene set: CRCGN015_MCF10A.TP53.M_24H:C10
cimetidine 99.96 um perturbation at 24 h in MCF10A.TP53.M (Carcinogenome)
